Set: CPC006 SW948 6H-ku 0060648 trihydrochloride-10.0
Species: Homo sapiens
Database: Enrichr library LINCS L1000 Chem Pert
Set type: genes differentially expressed after treatment with a drug or compound
Resource: https://clue.io/

Up-regulated or higher (127):
AAK1, ADA, ADCYAP1, AHCYL2, AKR1C2, ANGPT2, AP3B1, APEH, APOA1, APOE, APOF, ARHGAP19, ARID1A, ARID5B, ASAP2, ATP6V0A1, ATP6V0E1, BBIP1, BCL7C, BIRC2, CA3, CBLL1, CCKAR, CCKBR, CCND1,
CCND2, CCP110, CEP104, CEP68, CFH, CLU, COCH, COL4A3, COX7C, CPA2, CRAT, CYP1A2, CYP2C9, CYP39A1, DCN, DECR2, DIMT1, DNTTIP2, DYSF, EDEM2, EHD2, EI24, ENSA, EPS15, ETV2,
FAM174C, GRK6, GTF2H2B, GTF2H3, H1-10, H4C3, HACL2, HTR5A, HUNK, HUS1, ICAM2, IDH3A, IL17RC, IL6ST, ITIH3, IVD, KAT8, KCNJ12, KDM4A, KDM5B, KDM6A, KIF15, LAMP2, LDLRAP1, LETM1,
LGI1, MAP2K2, MEAK7, MEIS3P1, MIA2, MPP3, MSX1, MT1G, MTMR7, NBR1, NCR3, NEU2, NOX4, NPAS2, NPHS1, NPHS2, NRXN2, ODR4, P2RY14, P2RY2, P4HA2, PATJ, PDE6G, PLIN3, PLPBP,
PNP, POU3F2, PPFIBP2, PPIA, PPP1CC, PRLR, PRPF18, PRPF4, PTPN21, QKI, RBCK1, SKP1, SLC25A4, SYNRG, TAF1A, TAOK2, TCF12, TCF20, TGFBR2, THOC2, TM9SF2, UBR7, UTP14A, WFDC8, WSB1,
XK, ZNF629

Down-regulated or lower (141):
- AADAC (arylacetamide deacetylase)
- ABHD2 (abhydrolase domain containing 2, acylglycerol lipase)
- ABHD4 (abhydrolase domain containing 4, N-acyl phospholipase B)
- ACOT7 (acyl-CoA thioesterase 7)
- ACTR5 (actin related protein 5)
- ADGRB3 (adhesion G protein-coupled receptor B3)
- ADM (adrenomedullin)
- AKR1C1 (aldo-keto reductase family 1 member C1)
- AKT1 (AKT serine/threonine kinase 1)
- AMPH (amphiphysin)
- AP3S2 (adaptor related protein complex 3 subunit sigma 2)
- ARHGAP25 (Rho GTPase activating protein 25)
- ARIH2 (ariadne RBR E3 ubiquitin protein ligase 2)
- ARL3 (ARF like GTPase 3)
- ATG3 (autophagy related 3)
- ATG4B (autophagy related 4B cysteine peptidase)
- ATP6V1D (ATPase H+ transporting V1 subunit D)
- ATXN7L1 (ataxin 7 like 1)
- BAD (BCL2 associated agonist of cell death)
- BAHCC1 (BAH domain and coiled-coil containing 1)
- BCAT1 (branched chain amino acid transaminase 1)
- BMP1 (bone morphogenetic protein 1)
- BMP2K (BMP2 inducible kinase)
- BNC2 (basonuclin zinc finger protein 2)
- C10orf95 (chromosome 10 open reading frame 95)
- CABIN1 (calcineurin binding protein 1)
- CACNB1 (calcium voltage-gated channel auxiliary subunit beta 1)
- CALR (calreticulin)
- CASP3 (caspase 3)
- CCL19 (C-C motif chemokine ligand 19)
- CCL5 (C-C motif chemokine ligand 5)
- CCNP (cyclin P)
- CDKN1C (cyclin dependent kinase inhibitor 1C)
- CDSN (corneodesmosin)
- CEACAM5 (CEA cell adhesion molecule 5)
- CFAP410 (cilia and flagella associated protein 410)
- CHI3L1 (chitinase 3 like 1)
- COPB2 (coat protein complex I subunit beta 2)
- CRB1 (crumbs cell polarity complex component 1)
- CRK (CRK proto-oncogene, adaptor protein)
- CROCC (ciliary rootlet coiled-coil, rootletin)
- CRYZ (crystallin zeta)
- CRYZL1 (crystallin zeta like 1)
- CTNND1 (catenin delta 1)
- CTTN (cortactin)
- CYB561D2 (cytochrome b561 family member D2)
- DAXX (death domain associated protein)
- DDX3X (DEAD-box helicase 3 X-linked)
- DGKA (diacylglycerol kinase alpha)
- DICER1 (dicer 1, ribonuclease III)
- DNPH1 (2'-deoxynucleoside 5'-phosphate N-hydrolase 1)
- DOK2 (docking protein 2)
- DPY19L2P2 (DPY19L2 pseudogene 2)
- DYNC2LI1 (dynein cytoplasmic 2 light intermediate chain 1)
- EDA (ectodysplasin A)
- EDA2R (ectodysplasin A2 receptor)
- EED (embryonic ectoderm development)
- EHMT1 (euchromatic histone lysine methyltransferase 1)
- EIF4A1 (eukaryotic translation initiation factor 4A1)
- ELF5 (E74 like ETS transcription factor 5)
- ELK4 (ETS transcription factor ELK4)
- EML3 (EMAP like 3)
- EPHB1 (EPH receptor B1)
- EPRS1 (glutamyl-prolyl-tRNA synthetase 1)
- ERC2 (ELKS/RAB6-interacting/CAST family member 2)
- ESRRA (estrogen related receptor alpha)
- FAM222B (family with sequence similarity 222 member B)
- FBN1 (fibrillin 1)
- FHL1 (four and a half LIM domains 1)
- FN1 (fibronectin 1)
- FPGT (fucose-1-phosphate guanylyltransferase)
- GABRR2 (gamma-aminobutyric acid type A receptor subunit rho2)
- GATA1 (GATA binding protein 1)
- GATA3 (GATA binding protein 3)
- GDI2 (GDP dissociation inhibitor 2)
- GFER (growth factor, augmenter of liver regeneration)
- GGA1 (golgi associated, gamma adaptin ear containing, ARF binding protein 1)
- GNPDA1 (glucosamine-6-phosphate deaminase 1)
- GOT1 (glutamic-oxaloacetic transaminase 1)
- GRIA3 (glutamate ionotropic receptor AMPA type subunit 3)
- GRIN2C (glutamate ionotropic receptor NMDA type subunit 2C)
- GSTZ1 (glutathione S-transferase zeta 1)
- GTSE1 (G2 and S-phase expressed 1)
- HLA-DRA (major histocompatibility complex, class II, DR alpha)
- HOOK1 (hook microtubule tethering protein 1)
- HPRT1 (hypoxanthine phosphoribosyltransferase 1)
- HROB (homologous recombination factor with OB-fold)
- IARS2 (isoleucyl-tRNA synthetase 2, mitochondrial)
- JMJD6 (jumonji domain containing 6, arginine demethylase and lysine hydroxylase)
- KLHL21 (kelch like family member 21)
- KNOP1 (lysine rich nucleolar protein 1)
- MACF1 (microtubule actin crosslinking factor 1)
- MAPKAPK2 (MAPK activated protein kinase 2)
- MELK (maternal embryonic leucine zipper kinase)
- MNAT1 (MNAT1 component of CDK activating kinase)
- MRPL19 (mitochondrial ribosomal protein L19)
- MYBL2 (MYB proto-oncogene like 2)
- NOP14-AS1 (NOP14 antisense RNA 1)
- NPEPL1 (aminopeptidase like 1)
- NQO2 (N-ribosyldihydronicotinamide:quinone dehydrogenase 2)
- NUS1P3 (NUS1 pseudogene 3)
- NUSAP1 (nucleolar and spindle associated protein 1)
- PAK6 (p21 (RAC1) activated kinase 6)
- PKLR (pyruvate kinase L/R)
- PLXNA1 (plexin A1)
- POLG2 (DNA polymerase gamma 2, accessory subunit)
- POP4 (POP4 ribonuclease P/MRP subunit)
- PRR15L (proline rich 15 like)
- RECK (reversion inducing cysteine rich protein with kazal motifs)
- REEP4 (receptor accessory protein 4)
- RFPL2 (ret finger protein like 2)
- RFX1 (regulatory factor X1)
- RGS5 (regulator of G protein signaling 5)
- RIDA (reactive intermediate imine deaminase A)
- RIMS2 (regulating synaptic membrane exocytosis 2)
- RPA1 (replication protein A1)
- RPL18 (ribosomal protein L18)
- RPL39L (ribosomal protein L39 like)
- RREB1 (ras responsive element binding protein 1)
- RRP8 (ribosomal RNA processing 8)
- RUVBL1 (RuvB like AAA ATPase 1)
- RXYLT1 (ribitol xylosyltransferase 1)
- SH3BP5 (SH3 domain binding protein 5)
- SIKE1 (suppressor of IKBKE 1)
- SLC22A1 (solute carrier family 22 member 1)
- SLC25A16 (solute carrier family 25 member 16)
- SLC38A6 (solute carrier family 38 member 6)
- SLC3A2 (solute carrier family 3 member 2)
- SMNDC1 (survival motor neuron domain containing 1)
- SOD2 (superoxide dismutase 2)
- SOX11 (SRY-box transcription factor 11)
- SPINK2 (serine peptidase inhibitor Kazal type 2)
- SSTR3 (somatostatin receptor 3)
- STK25 (serine/threonine kinase 25)
- TOP2A (DNA topoisomerase II alpha)
- TPM1 (tropomyosin 1)
- VAT1 (vesicle amine transport 1)
- VPS72 (vacuolar protein sorting 72 homolog)
- WNT6 (Wnt family member 6)
- XBP1 (X-box binding protein 1)
- ZMYM2 (zinc finger MYM-type containing 2)
